Organism: Homo sapiens
Source: Enrichr library LINCS L1000 Chem Pert Consensus Sigs
Set type: genes differentially expressed after treatment with a drug or compound
Resource: https://maayanlab.cloud/sigcom-lincs/#/Download

Up-regulated or higher (247):
PTPRN2, FASN, BMP7, DLX5, REEP1, EIF4G1, TXNDC9, HBB, PPFIBP2, KCTD14, CA2, PPP1R13B, ALDH3A2, GPRC5A, TMSB15A, CIT, FIS1, LUM, TLR4, FHL1, HOXB2, PTPN3, IFI27, HEY1, C3,
WASL, DBI, PLEKHF2, CASP3, MAPK6, ATP9A, JCHAIN, LAMA4, C4BPA, POSTN, ISG15, RND3, INSIG1, POLE2, NOTCH1, CXCL12, COMMD8, HES1, EPHB3, HMGCS1, MAGEA3, MMP1, CXCL14, FOXG1, RPA3,
RUFY3, MAGEA6, COL3A1, TENT4A, LRRC17, ATP10D, PLAT, TMEM176B, ASPN, ABHD3, TSPAN5, IKBKE, PAPSS2, POU2AF1, EPS8, SPIB, FZD10, CLCA4, MGP, ARHGEF40, CENPX, LYPLA1, CEACAM7, SPRY2, EMP2,
DYNLT3, NDUFB2, ETNK1, PLIN2, MAGEA1, ADGRL2, ENC1, ADRM1, BTBD3, FGF13, PAPOLA, GAREM1, FGFR1, GAL, MID1, NRIP1, RAB20, HOXA5, LAP3, SCGB2A2, SRI, PKIA, VCAN, SUB1, NNMT,
MAGEA12, SGK1, TIMM8B, LAMP5, FOXO3, ST6GALNAC2, COL4A3, CEACAM1, ARFGEF1, CYB5A, CYP1B1, CADM1, PDGFRL, EPHA3, COL1A2, RGS5, NR2F2, THBS2, DNAJA3, RTN1, SOD3, DESI2, PLEKHM1, ZNF468, QPCT,
GEM, PLAC8, MAMLD1, NUSAP1, PRDX2, TCIM, SCGB2A1, FZD7, SCGB1D2, TFF3, PCMTD2, INHBA, UCP2, TACC2, IGSF3, MMP2, TMX1, C2CD5, CXCL2, FKBP1B, ADAM19, ANO1, TMEM255A, CISH, FOXF1,
GINS2, BAMBI, DLC1, ITGA4, ABCC5, SERPING1, EDNRB, PTCH1, AXL, PRKAR2B, SOX9, SFRP4, TMEM158, SEM1, HOXA10, ANXA2, MUC2, CLDN3, BEX1, DIO2, SOBP, PPIF, EXT1, GUCY1B1, VCAM1,
GNAS, PLPP2, NID1, ADGRF5, SLC47A1, SLIT2, KRT23, CCL19, FABP6, SORBS2, ADAMTS3, NPTX2, COL1A1, RRM2, IGFBP5, PBK, PLXNC1, ST6GALNAC5, ZC2HC1A, HOXC10, IL17RB, MYH11, MDFIC, SULF1, CLU,
TMEM176A, ZDHHC13, ANOS1, FAM3C, LMO2, DLX2, POLR3K, GREM1, LAPTM4B, GPNMB, CD200, CEACAM5, CPM, LGR4, PHTF2, MCF2L, SLC26A3, TRPS1, LGALS1, L1TD1, P2RX5, FXYD3, CYB5R2, IL20RA, ENTPD3,
MTCL1, RFTN1, PLS1, PAFAH1B1, GUCY1A1, CRABP1, SEC14L1, DACT1, SALL1, LPL, TSPAN12, SFTPB, TMX4, VDAC3, MGLL, CD58, ARHGEF7, AMIGO2, LIMS1, PTGIS, PROM1, GCH1

Down-regulated or lower (243):
ABCG2, ACLY, ACOT9, ACOX2, ACSL1, ADCY1, AGTR1, AHNAK2, AKR1B10, ALDH3B1, ANXA1, ANXA3, APOD, ARHGAP22, ARHGAP29, ASNS, ASS1, ATF4, ATP2B4, AZGP1, AZU1, BASP1, BCL11B, BPHL, BRD2,
C1RL, CACNA1A, CAPN3, CARHSP1, CAV1, CBS, CCDC90B, CCL20, CCNA1, CCNB1IP1, CCNG1, CDC25B, CDKN1A, CFB, CFD, CHAC1, CHL1, CLDN1, CLEC5A, CNBP, COCH, COG7, CREB1, CRELD2, CRYBG1,
CSRP1, CST7, CSTA, CTSG, CTTN, CX3CR1, CXCL5, CYBRD1, DCTN4, DDB2, DDIT4, DDX3Y, DHRS7, DNAJA1, DNAJB2, DUSP1, ECM1, EIF1AY, EIF2S3, EIF3D, EIF3L, EIF4B, ELL2, ENO2, EPAS1,
ERCC5, EREG, FAM162A, FCGBP, FKBP5, FLNA, FOSL2, FSCN1, FXYD1, FXYD5, FYB1, GDI2, GGPS1, GNMT, GPM6B, GPRC5B, HACD1, HAL, HERPUD1, HIPK3, HMOX1, HP1BP3, HSP90B1, HSPA2, HSPA5,
HTRA1, IARS2, IER5, IFITM1, IFITM2, IFRD1, IFRD2, IGBP1, IGFBP6, IKZF1, IL1B, IL1RN, INPP4B, IPO13, IPO7, ITGA5, ITGAM, ITM2A, IVNS1ABP, JOSD1, JUN, KDM5D, KRT14, KYNU, LAMB3,
LAMC2, LCP1, LMO4, LSM5, LTBP3, LTF, MARF1, MET, MICALL1, MINDY1, MMP19, MYRF, NDRG1, NEFH, NFYA, NRN1, OARD1, OGA, OGT, OPTN, OXSR1, P4HA1, PAN2, PCDH9, PCNA,
PDK1, PDLIM1, PEBP1, PECR, PF4, PFKP, PHGDH, PI3, PIGP, PIGV, PMAIP1, PODXL, POLDIP3, PPP1R14B, PPP3CA, PRKCH, PRNP, PRTN3, PSAT1, PTP4A1, PTPN22, RAI14, RARRES1, RBKS, RGCC,
RGS2, RHOC, RNASE2, RNASE3, RPL14, RPL36, RPP38, RPS6KA2, RSL1D1, S100A12, S100A7, S100A8, S100A9, SAP18, SAT1, SELE, SELENOP, SEMA3B, SERPINB1, SERPINB2, SH3YL1, SIRPA, SIRT3, SLC1A1, SLC22A1,
SLC2A5, SLC35E2B, SLC39A14, SLC7A5, SLC7A7, SLPI, SNCA, SOX10, SPATA20, SPEN, SRPX, ST18, ST3GAL5, STEAP1, STXBP2, SULT1A1, SULT1A2, SUPT3H, SVIL, TARP, TBC1D15, TGFBR2, TGFBR3, TM4SF1, TM4SF20,
TMEM230, TMEM45A, TNFSF4, TREM1, TSPAN8, UAP1, UFM1, UTP14A, VEGFA, VNN1, WDR37, WT1, YPEL5, ZC3H13, ZDHHC6, ZIC1, ZMYND11, ZNF266

Set: Plerixafor
